# CPC020 HA1E 6H-BRD-K79390395-10.0

Organism: Homo sapiens
Source: Enrichr library LINCS L1000 Chem Pert
Set type: genes differentially expressed after treatment with a drug or compound
Resource: https://clue.io/

Up-regulated or higher (152):
BDKRB2, RAB2A, CBLL1, MELK, ZNF512B, TNFAIP8, SYNRG, DTL, PPP1R14B, KRT10, ZNF586, C5, TIMM44, KLHL9, PROM1, VEGFA, HUS1, ACAA2, TAPBPL, DPM2, IL16, ITGB3, PPFIBP1, NREP, YIPF1,
NUDT21, ZKSCAN4, ITGA2B, KDM3A, ADGRG1, UBE2C, CNMD, GRIK1, LOXL2, PNOC, KLHL26, PAX4, CCL2, FOSL2, CFH, CYP2R1, PTK2B, GINS3, XK, DCLK1, EDA, CDH3, ARHGEF3, BSPRY, KCNQ2,
NPHP4, AP3S2, PAM16, DPF2, HMGA2, FERMT2, CD93, HLF, WASHC3, PLCE1, LAP3, TCP10L, TRIM13, PMEPA1, UBE3B, DICER1, HSPH1, FNBP1, ADH5, HAVCR1, APOE, FOXC2, HNRNPA3, MARS1, RTN3,
DGUOK, ENTREP3, CCND2, REG1CP, HSP90B1, IGHM, CALU, PTMA, NCR3, MEIS3P1, DERA, HNF4G, HIGD2A, UBAP2L, ANO10, TCP11L1, ATP5F1D, CXCL2, EZH2, ITGB4, CAST, PBX1, MTMR7, POU5F1P4, TMEM97,
HUNK, AP2S1, IGF1R, DTNA, ALG12, LMO4, PHGDH, JUN, ZNF329, SLC29A1, MAPRE3, ABCA4, CTF1, AASS, PSMB5, MAP2K2, HACL2, TAF4, CRTC3, KRT4, KDM4A, CPD, CCL25, LSM14A, PLSCR2,
HIGD1B, MAP4K5, AURKA, NEU2, ARID4B, TBC1D1, ITCH, KCND3, DCAF11, CSF2RA, ADCYAP1, NBR1, TJAP1, ASRGL1, TLL2, CCR9, NOTCH1, HEMK1, PRX, KCNJ12, TLCD3A, CD44, LOC100508797, ASAP2, DVL1,
DDX28, NOX4

Down-regulated or lower (105):
ABCC3, ABCE1, ADCY2, ADD3, ADH7, ADM, AFM, AICDA, AKTIP, AP3D1, ARHGAP25, ARHGAP32, ARHGAP33, ARID5B, ARRB2, ASMT, ASS1, ATF6, ATP6V0E1, ATP6V1D, ATXN7L1, BABAM2, BCR, BEND5, BIRC7,
BPIFA1, BRD4, BUB1, CACNB1, CALM1, CAMK1G, CAPNS1, CAPRIN1, CASP3, CBR3, CCDC81, CCL18, CD86, CD8A, CDC6, CDKN1C, CDKN2A, CDSN, CELF2, CENPM, CENPS, CHD3, CHD9, CHEK2, CLEC7A,
CNOT4, CNPPD1, COPB2, CSH1, CSNK2A1, CSPG4, CYP2A7, DDX3X, DHRS2, DNAJC4, DSCR4, DTYMK, DYNLL1, EGFR, EIF5A, ELK1, ESRRA, ETV5, FBN2, FBXO11, FERMT2, FGA, FH, FKBP4, FLOT1,
FMO2, GAB2, GABRA4, GATA2, HAND2, HBB, HCG4, HROB, ICAM1, INPP1, JMJD6, LYRM1, MAPKAPK2, NGRN, NUS1P3, OXA1L, PAPPA2, PIK3R4, PLAAT1, PLEKHJ1, POP4, PPID, PRB1, RECK, SCARB1,
SLC75A1, STAT5B, TNFRSF4, TP53BP1, TWF2
